Organism: Mus musculus (genes given as human orthologs)
Source: Harmonizome dataset RummaGEO Gene Perturbation Signatures
Set type: gene perturbation
Association: gene-gene perturbation associations by differential expression of genes across RNA-seq samples from NCBI GEO
Measurement: gene expression by RNA-seq

Increased expression (308):
AARSD1, ABCB10, ABCG2, ACO1, ACSM5, ACTR2, ADGRV1, ADH4, ADH5, ADI1, ADORA1, AGXT2, AIFM1, AKR1A1, AKR7A2, ALAS2, ALDH7A1, ALDOC, ANTXR2, AOX1, APLP2, AQP4, ARF6, ARHGAP26, ARHGEF9,
ARL6IP1, ARSA, ASPH, ATG13, ATG4A, ATG4C, ATG7, ATL1, ATP5F1A, BDNF, BLTP3A, BPNT1, BRF2, C18orf54, C2CD2, C2orf69, C6, CA3, CACUL1, CAPN8, CAPZA2, CASP9, CAST, CCDC86, CCDC87,
CCSER2, CDH15, CEBPE, CEP43, CFAP298, CHD1L, CHPT1, CHRM3, CISD2, CMTM6, COL27A1, COL5A3, CRYZ, CTNND1, CYB5B, CYFIP1, CYP2U1, CYP4V2, CYP7B1, DAAM1, DCP2, DDIT4, DDX50, DEPDC7, DHCR24,
DHFR, DHX29, DNM2, DPY19L1, DPY19L3, DYNLL2, E2F3, EFCAB3, EIF4E, EIF4G3, ELOVL3, ENPP2, ENPP3, ENPP5, ERCC3, ERGIC1, ERO1B, ESD, ETFBKMT, ETNK1, F2R, FAABTP, FBXO40, FBXO9, FBXW11,
FEN1, FIG4, FITM1, FUNDC2, GBE1, GCLM, GET4, GFM1, GHITM, GHRL, GLE1, GNA14, GNG12, GOPC, GORASP2, GOT2, GPC1, GPR75, HABP4, HCRTR2, HOGA1, HPRT1, HSD17B12, HSD17B7, IARS2,
IBTK, IDE, IFIH1, IRAK1, ISOC1, KDM1B, KMO, KPNA2, KPNB1, L2HGDH, LACTB, LAMP1, LAP3, LARP1B, LASP1, LDHD, LDLR, LETM1, LIMD1, LTBR, MAP2K1, MAP3K14, MAP7D1, MAPK9, MARCHF2,
MARCHF8, MARK3, MARS1, MB21D2, MBLAC2, MCM10, MED19, MED24, MGAT5, MGST1, MIP, MOSPD2, MPI, MSI2, MSMO1, MTG1, MTMR6, MTNR1A, MYEF2, NABP2, NALF2, NARS1, NCAM2, NECAB1, NLN,
NOX4, NUBP1, NUBPL, NUDT4, OCIAD2, OLFML1, OMD, ORMDL1, OSBP, PACSIN2, PAPSS1, PARG, PARVA, PAX8, PCCA, PCYOX1, PDCD10, PEDS1, PFKM, PGRMC1, PI4K2A, PITPNA, PITRM1, PITX3, PLEKHG6,
PNLDC1, PPM1B, PPP1R1B, PRUNE1, PSMD14, PSMD8, PSPC1, PTPN3, PTPRJ, PUM1, RAB23, RALBP1, RASSF3, REXO2, RFC1, RNF11, RNF123, RNF125, ROR1, RPA1, RRAGC, SAA4, SACM1L, SCAMP1, SCP2,
SDHA, SEC23B, SEC63, SELENOF, SELENOT, SFXN5, SHC1, SIAE, SLC11A2, SLC15A5, SLC25A17, SLC26A4, SLC30A5, SLC33A1, SLC35D1, SLC35D2, SLC35E3, SLC35F2, SLC35F5, SLC39A11, SLC46A3, SLC68A1, SMURF1, SNRPN, SNX4,
SOCS7, SPG7, SPPL2A, SREBF2, SRPRA, SSR1, STEAP4, STK38L, STRADB, SUGCT, SULT1B1, SUSD4, SVIL, SWSAP1, SYPL1, TBCD, TCAIM, TDO2, THAP7, TLE3, TM7SF3, TMCC1, TMEM14A, TMEM243, TMEM69,
TMEM71, TMX2, TOR1AIP2, TPK1, TPMT, TPR, TRIM2, TRIP4, TSHZ2, TTC39C, TTLL1, TWSG1, UBE2F, UBE3C, UBXN4, UFL1, USO1, USP10, USP14, VCL, VPS11, VPS35, VPS36, WASHC2C, WBP1,
WDR35, WWTR1, XPO7, XRCC6, YWHAB, ZBTB33, ZDHHC3, ZMPSTE24

Decreased expression (217):
SCO2, IL13RA2, CUX2, MYOM1, ZNF384, APOM, CCDC163, GATD1, GRK3, RPL27A, CRIP2, PCSK5, CLASRP, SRGAP3, CSF3R, ZNF292, PRPF39, FAM20A, IRS2, ADCY1, REN, SERPINC1, PLA1A, RPL28, CPN1,
ARRDC4, A3GALT2, TM6SF2, RBM25, FMO3, CCND3, IL10RB, FMO2, SNAI3, SLC25A22, BTD, JAZF1, WSB1, RPSA, CCND1, CABLES2, OSBPL7, MMP14, ZSCAN26, RPL35A, ARHGAP4, CYP4X1, ZC3H11A, UMODL1, MCF2,
SPAG17, AHSG, RPL23, PNN, RHBDL1, ADGRE5, BUD23, DDX39B, RPS8, CREBZF, SMYD2, SGPP2, ICOSLG, MLLT3, GMIP, AICDA, IGFBP2, ITGB7, CD226, F12, RABGGTB, GREB1L, GIMAP8, RPS5, ANO8,
LRFN4, DAW1, KCNK10, ANAPC5, CDKN2C, CCNL1, KLF10, FMO1, TAFA2, TRPT1, RPL7A, STX1A, ASPDH, PLAAT3, ABCD2, RPL22, KIFC2, RPS18, SNX12, GRAMD1C, SKIL, NONO, GABBR2, ATAT1, WRNIP1,
DUSP11, STAMBPL1, PTPN22, LCN8, DDX4, ABHD2, ZNF276, UBE2D1, CBFA2T3, DENND4B, RPL27, COL9A3, UQCC6, NIPAL1, PORCN, MEF2D, KYAT3, ANGPTL4, AKAP8, ITGA2, MS4A12, PAXBP1, EIF2S3, RPL18A, SHISA7,
MRPL15, METAP1D, F7, STARD8, PDE1B, ITGAL, RPS7, TCF24, OXA1L, UBQLN4, SRSF7, APBB3, JOSD2, SLC35G1, ESR1, POLE4, SMIM1, MPRIP, RBMS1, PRLH, TTLL3, PRLR, CCND2, ABCC4, TSC22D4,
ODAD4, CPSF7, SLC25A34, SLC22A5, LIPC, SH2B2, HNRNPDL, MSANTD2, IFNAR2, INPP4B, YBX3, SALL1, TNNI3, CBX7, PLOD3, RACK1, EEF2, ARRB2, KNG1, LEPR, EPS15L1, RPL31, GIMAP4, FAU, CANT1,
RBM5, HNRNPH3, FAM193B, DSCAML1, AIG1, RPS27A, RPS25, IL17RB, SLC16A5, ADRA2A, CA2, PABPC4, CLDND2, CNNM1, WDR97, ERICH6, CBLB, HNRNPH1, CTSC, TLE2, RPS3A, GRN, SP7, ARMCX4, B3GAT3,
RPS29, ANKRD39, MPC2, CYP17A1, SCAF1, CHKB, CEP152, NT5E, RNF113A, GLOD5, NLRP6, SLC22A17, MLXIPL, PIK3AP1, SRSF5, KIN, RPS28

Set: GSE200352_4_v_3_pparg_mouse
f lf c liver gender female control mouse diet (34 weeks) disease state healthy vs hf ko liver gender male hepatocyte specfic ppargamma 16 weeks high fat diet (34 weeks) disease state steatosis (RummaGEO, )
Study: GSE200352
Link: https://rummageo.com/term-search?q=GSE200352
